Set: BRDT
Species: Homo sapiens
Database: Harmonizome dataset LINCS L1000 CMAP CRISPR Knockout Consensus Signatures
Description: bromodomain, testis-specific. BRDT is similar to the RING3 protein family. It possesses 2 bromodomain motifs and a PEST sequence (a cluster of proline, glutamic acid, serine, and threonine residues), characteristic of proteins that undergo rapid intracellular degradation. The bromodomain is found in proteins that regulate transcription. Several transcript variants encoding multiple isoforms have been found for this gene. [provided by RefSeq, Jun 2011] (NCBI Entrez Gene Database, 676)
Link: https://ncbi.nlm.nih.gov/gene/676
Set type: gene perturbation
Association: gene-gene associations by differential expression of gene A following perturbation of gene B
Measurement: gene expression by L1000 assay

Increased expression (249):
LCN2, IFI27, MAL, ISG15, LEF1, MAGEA3, MX1, CDC42, IFI6, CXCL8, IFIT1, ITM2C, STK10, BIRC3, PRAME, ATF3, IFI44L, USP18, QPCT, HERC5, IFI44, IRF7, HERC6, MMP11, ACP5,
RSAD2, STEAP1, CTSK, KRT19, DHRS2, OAS2, H1-2, IFITM1, CCL20, TRIB2, GJA1, COL11A1, LPAR6, ASNS, MARCKS, TUBB2A, CCR7, GCH1, REG1A, SPINT2, SORD, LTF, PPFIBP2, CDKN1A, OAS1,
PARP12, AKR1B10, KLK11, LTB, H2AC6, EVI2A, H2BC12, MAGEA12, SNAI2, GZMB, IFIH1, IFIT3, UBE2L6, VCAM1, HSPA1A, XAF1, PGGHG, GCNT3, HOXC6, RHOF, DCK, XIC, NQO1, GPR171, MX2,
RASGRP1, SAMD9, PSMB9, LAMP3, CASP10, COL6A2, ADD3, EPCAM, DUSP5, ROBO1, NKX3-1, CLGN, GDF15, S100P, TFPI2, SELL, GPX2, CIAPIN1, GRWD1, SLC7A7, SST, SERINC5, ERAP2, UPP1, BST2,
ARG2, TSPAN8, CXCL10, AKAP12, SPOCK2, NPTX2, LGALS2, RIN3, DDX60, SEPTIN6, IFIT5, GMPR, MDK, PRKACB, CFB, ACP3, H2BC5, DSP, UCHL1, KLK10, ITK, MRPS16, LGALS3BP, SERPINB9, CXCL1,
SNX10, PLA2G2A, MAT2B, MMD, CSGALNACT1, LUM, CHAC1, MYRF, IFI35, COL5A2, ATOX1, UBA7, ALDH3A1, RHOB, SIGIRR, APOBEC3A, TRAF4, PSMF1, TBC1D31, F2RL1, SP110, GALNT12, CD69, ALDH1A3, SLC1A1,
AEBP1, OLFM4, LRRN3, CCL5, NID2, OASL, RNF167, RIGI, FXYD3, IL2RG, OAS3, NPRL2, MAGEA10, HSPB1, HLA-DPA1, DDIT3, IFT20, HIGD2A, FGFR3, PLEKHO1, MAGEA1, SHFL, CD3D, EGFL6, BIRC2,
EIF5A, COX6B1, BAMBI, WIPF1, PJA1, CLDN7, IL1RN, FXYD5, BLVRB, NLRP2, AQP3, SERPINB6, SPON2, TP53, KLF9, MSMB, LCK, IRF9, SSX1, CD8A, ADGRG2, EDN1, TRPV2, FMO1, DSG2,
NR0B1, PRPS1, ASS1, SERPINA5, MAGEA4, PRF1, CRYL1, PEG3, POU4F1, REG1B, GSTO1, SHTN1, LYPD1, PSMC4, CD83, SLC44A4, CD52, CAMP, ICAM2, FYB1, SPR, ETNK1, PBK, LGALS13, COMMD3,
PDZK1IP1, BTN3A1, ANGPT1, GPSM3, H1-10, AP1M2, B4GALT6, S100A7, GOT1, PPIC, SLC4A4, FA2H, KLRB1, DRC9, PLVAP, NDUFB7, PLS3, TAP2, CD2, KLK3, HTRA1, IL7R, TFRC, IFITM2

Decreased expression (250):
APOD, LMO3, PCNA, STEAP3, PPL, LSM5, TNNC1, ELF5, RPS6KA2, HEATR1, CXCL14, NOTCH2NLA, SCGB2A1, C14orf132, PTPRE, ATP2A2, DRAM1, C4BPA, LRIG1, ALCAM, RNASE2, VSIG4, ACTA1, SCGB2A2, MYL2,
CD163, TFF3, KLHL41, NETO2, TXNDC9, ZW10, TTN, DCLK1, SLN, MYH11, ADAM9, SETBP1, CADM1, MYBPC1, DKK3, MAOB, APLP2, ATP1A2, PUF60, OXTR, CFD, ELAPOR1, OBSL1, GBE1, RNASE1,
CLU, CELSR1, PCLAF, TOB2, ACAT1, CKM, SLC43A3, EIF1AY, MYH2, BASP1, RAI14, DST, REV3L, CSRP3, ICMT, KRT23, SORBS1, PTHLH, KANK1, PLN, NFIB, TPM3, SLC75A1, MPZL2, CNTN1,
CYP2B6, YTHDF1, PLAGL1, CDC20, AREG, IGFBP6, ZBTB16, PDE2A, MYL1, CRYBG1, HNRNPA3, DIXDC1, MET, SLC35D1, FBN2, UBR5, AUTS2, DPYSL3, YBX3, DMD, RAB21, LYVE1, PUS7, HSD11B1, SLC38A1,
MYH1, GPM6A, TCF7L1, GABRP, ACTC1, PSMD5, PADI2, USP7, DHCR7, EIF4G1, S100A8, MB, KDM5D, TMCC1, PLTP, ASPH, PER2, DKFZP586I1420, DES, PRKDC, GDE1, SIK1, VEGFA, TNNI1, FRY,
KCNN4, SERPING1, FASN, MEF2C, GPSM2, LTBP2, ACAD8, ERBB4, SYBU, RNPS1, GRAMD2B, CA3, GLUL, ACKR3, ELP1, RBPMS, PIGB, SEMA3C, ABCA1, SH3BGRL, NAV2, SLC16A1, CALR, SOX11, KPNA6,
SLC24A3, MYOT, CRLF1, DIRAS3, CAPG, HIPK1, FBP1, TYMS, DDX3Y, HMGB1, SYNC, ADAM28, HSPB3, USP13, KPNA3, REV1, PXDN, RTN4, PDLIM5, MFAP5, SCRIB, UBE3C, PPP2R3A, TLE4, PBX3,
DPP8, COL4A5, RERE, MS4A4A, RYR1, FDPS, RUNX1, PCLO, PBX1, TAGLN, NOVA1, FHL1, SPOCK1, ADCY9, SLPI, REEP1, TMEM131, EP300, CKMT2, MYBPC2, TNNT1, WDFY3, NDRG2, METTL22, SLC29A1,
PPP1R3C, NBPF10, CAND2, CFH, LUC7L2, GPD1L, TACC1, TMEM43, MACF1, RAPGEF2, ITGA7, TIMP1, HIP1, DNASE1L1, TMEM158, ENO3, ZNF395, PPP2R5E, ZNF12, NUP133, HSPB7, MYH7, NASP, CASQ2, RPS4Y1,
CHI3L1, LSS, OLFM1, ITPR1, PPP2R1B, ACSL5, RBPJ, SRSF1, TSC22D2, ELANE, TBL1X, GYS1, CSF3R, PTPN11, NFASC, CAB39, ACOX3, TNNC2, AGPAT5, MYL11, F13A1, RASSF2, SS18L1, EXPH5, LDOC1
